TCF12 KO MOUSE GSE27402 CREEDSID GENE 2168 UP
Mus musculus (genes given as human orthologs), ChEA3 benchmark signatures

Content: genes that go up after a single transcription factor is knocked out, knocked down or overexpressed (GEO study)

Genes (315):
ABHD11, ACAT2, ACOT7, ACTB, ACTG1, AHCY, ANP32E, APRT, ARHGDIA, ARHGDIB, ARL6IP4, ATAD3A, ATP13A1, ATP5F1A, ATP5F1B, ATP5F1C, ATP5F1E, ATP5MC3, ATP5PF, ATP5PO, ATP6V0E1, AURKAIP1, BAG1, BEX3, BTAF1,
BZW2, C1QBP, CAMP, CCT7, CCZ1, CD34, CD44, CDC123, CDK4, CDK6, CDT1, CFDP1, CKS1B, CNIH1, COPE, COX4I1, COX5B, CTNNBL1, CTR9, CYCS, DAP3, DCAF13, DCTPP1, DDB1, DDX39B,
DNMT1, DTNBP1, ECH1, EDC3, EDC4, EEF1A1, EEF1D, EIF3B, EIF3D, EIF3H, EIF3I, EIF3K, EIF4A1, EIF4B, EIF6, EMB, EMP3, EPRS1, ERP29, ETFA, EZH2, FASN, FAU, FBL, FDX1,
FEN1, FLII, FLNB, FLT3, FTH1, GABARAP, GAPDH, GARS1, GLOD4, GMNN, GNB2, GNL3, GPR171, GPX1, GPX4, GRN, GRPEL1, GSTP1, GTF2B, GTF3A, GUK1, H2AX, H3-3A, HADH, HINT1,
HIRIP3, HNRNPAB, HNRNPM, HSP90AA1, HSP90AB1, HSPA5, HSPA8, HSPD1, HSPE1, IDH3G, IFITM1, IL18R1, IMPA2, IMPDH2, IRF8, ISYNA1, ITGA4, LACTB, LARS1, LCP1, LGALS1, LIPT2, LLPH, LRRC45, LSM4,
LTF, LY86, MAGOH, MCM2, MCM3, MCM4, MCM6, MCM7, MDH2, MED11, MIF, MN1, MPEG1, MPO, MRPL16, MRPL4, MRPS12, MRPS16, MSH6, MTARC2, MYC, MYL6, NACA, NAXE, NDUFA12,
NDUFA6, NDUFA9, NDUFS7, NDUFV2, NEDD4, NELFE, NHP2, NME1, NME2, NOP10, NOP56, NPM1, NR2F6, NRROS, NSUN2, NT5C, NUDC, NUP210, NUP37, NUP85, ODC1, OSBPL2, OXCT1, P4HB, PABPC4,
PAFAH1B3, PAICS, PARK7, PCBD2, PCBP1, PCBP2, PCNA, PDAP1, PDCD6, PEBP1, PEPD, PFDN6, PFN1, PGLS, PGP, PHB2, PHC2, PHF5A, PHGDH, PIGQ, PKM, POLD1, POLE, POLR2B, POLR2C,
POLR2L, PPA1, PPIA, PPIB, PPP1CA, PPP4C, PRDX1, PRDX2, PRPF8, PSMA5, PSMB2, PSMB3, PSMB4, PSMB5, PSMC3, PSMC4, PSMD2, PTMA, PTPRCAP, RAC2, RACK1, RAN, RANBP1, RANGRF, RARS1,
RBBP7, RBM17, RBMXL1, RCC2, RFC5, RNASEH2B, RNH1, RPA1, RPL10, RPL10A, RPL11, RPL13A, RPL18, RPL18A, RPL19, RPL3, RPL32, RPL34, RPL36A, RPL36AL, RPL38, RPL4, RPL41, RPL6, RPLP0,
RPLP1, RPLP2, RPN1, RPS15, RPS17, RPS2, RPS24, RPS27A, RPS7, RPS9, RTCA, RXRB, S100A8, S100A9, SAP30, SASH3, SCAND1, SDC1, SDHB, SELENBP1, SELPLG, SFXN1, SH3BGRL3, SIVA1, SLC25A12,
SLC25A4, SLC25A5, SLIRP, SMYD2, SNRPB, SNRPD2, SNX3, SOD1, SPTSSA, SRM, SSRP1, SUCLG1, SWI5, SYCE2, TALDO1, TAP2, TCP1, TECR, TIMELESS, TIPIN, TK1, TKT, TMEM160, TMEM229B, TMEM41A,
TMSB4X, TPI1, TUBA1B, UBE2A, UCHL3, UQCR11, UQCRB, UQCRC1, VCP, VDAC2, WDR74, XIST, YBX1, YBX3, ZNF496
